Ishikawa H3B-5942 Standard Care GSE115608 4
Homo sapiens, Enrichr library RNAseq Automatic GEO Signatures Human

Study: GSE115608
Set type: genes differentially expressed between conditions of a GEO RNA-seq study

Up-regulated or higher (250):
CCDC86, PRSS56, EIF4A1, SLC47A1, NPIPB3, ALPP, PGK1, SH2D5, RHOBTB1, CROCC2, CCT2, TSR1, GTF3A, SLC47A2, TTLL12, NRIP1, SLC1A5, SLC7A5, THBS1, GSE1, GSPT1, RIMS4, MFAP3L, CCT7, GAPDH,
CCT5, CUX1, RSL1D1, NOLC1, RAPGEFL1, ODC1, RPLP0, AFF3, NME1, PABPC1, DHRS3, STARD7, ATP5F1B, SLC39A14, SLC6A12, VEGFA, MMP17, LDHA, PLXDC2, PGAM5, XPO5, PLCB1, LONRF2, IMPDH2, ASS1,
CAPS, PPP2R2C, FBLN1, TGFA, NUCLEOLIN, UTP20, POC1B-GALNT4, DEPTOR, SLC30A1, EEF2, CCDC146, AR, RACK1, KCNJ5-AS1, WDR43, HSPA8, PIM1, KAZN, RASGRP1, PDCD11, MAP4, IPO4, RHOU, HR, EIF5A,
AHNAK, NCOA4, SLC6A6, TNFRSF25, GAS6, GARS1, SLC3A2, SMG1P2, PUS1, NPAS3, FOSL2, G0S2, HK2, ANO1, NOP16, PPARGC1B, CISH, PPP1R1B, WNT11, DGKE, TFPI, RPSA, ATP2A2, E2F6, RABGGTB,
SMG1P1, HES2, MICAL2, BRI3BP, QSOX2, RCC1, SLC25A33, IFRD2, DOK7, HSPD1, RHEX, ALPG, IPO5, CARD10, CARS1, POC1B, REPS2, EEF1A1, HSP90AA1, PPIA, RPS26, AK4, CDV3, HAPSTR1, HSP90AB1,
PTEN, ZIC2, MYC, RBBP7, DKC1, USP7, VDAC1, EGR3, CCDC3, BCR, NACA, SRM, PAICS, GFOD1, MFNG, SYT13, YARS1, GPER1, FKBP4, MISP, CCT6A, PEG10, NDUFA11, USP6NL, CYCS,
ZNF185, ESPN, STEAP3, GSAP, NPIPB5, ITGA6, TRAP1, ABCC1, NAA15, AMD1, PRR5L, ADCY5, PGR, RPS10, NRTN, LFNG, JAG2, MYO18A, ATXN7L1, NPPC, CBFA2T3, C1QBP, SLCO2A1, IER5L, RPL21,
GADD45G, POLR1A, NME2, EIF3C, RPL27A, STIP1, GDPD5, RAN, LRPPRC, AHCYL1, TRIM25, TRMT1, EIF4G1, SOX17, TNS3, PAPSS2, TFCP2L1, PPIF, ENO1, NARF, RP11-231C14.4, PLIN4, VASN, PA2G4, PTGER3,
COL9A3, GREB1, IQSEC3, RPS12, SLC7A1, EPB41L2, ABHD11, TOMM40, CABLES1, BAG3, ZIC5, DDX21, NHERF1, EIF3B, PABPC4, TPI1, RBBP8, RPL7L1, XPOT, HSPA9, ROBO2, ADAMTS15, NUS1P2, ARL4D, MLPH,
MUC5B, STX18, TIPARP, KMT2C, PWP2, CCT3, IARS1, IL4R, MARS1, SLC16A3, NBL1, COL6A1, OLFM1, TKT, EIF1, PRDM11, NAP1L4, PAK1IP1, CKB, SMG1P3, NOP2, KCNJ5, COL1A2, CLUH, NPIPB4

Down-regulated or lower (250):
ABCC3, ADAMTS7, ADGRF1, AFF1, AJUBA, ALDH3A1, AMIGO2, ANGPTL1, ANXA2, AP1S2, ARHGEF40, ARID5B, ARL4C, ARNT2, ARSJ, ASAP2, ATP1A1, ATP9A, BCL9L, BMF, BOP1, BTG1, CACNA1G, CAST, CCN1,
CCNG2, CD82, CGNL1, CLDN1, CNN3, COL12A1, COL1A1, COL26A1, COL3A1, COL9A2, CRIP2, CRLF1, CYP1A1, CYP1B1, CYTH2, DDAH2, DDIT4, DDR1, DENND11, DGAT1, DLG3, DNAJC22, DUSP6, EFR3B, EML4,
EMP1, ERV3-1, ETV4, ETV5, EXD3, EZR, FAT2, FBLN5, FBN2, FBN3, FCGRT, FGF18, FGFR2, FLNA, FLOT1, FN1, FOLH1, FSTL1, GOLGA8H, GOLGA8J, GOLGA8N, GOLGA8Q, GPCPD1, GPR161, GTF2IP4,
HAPLN3, HDAC7, HES1, HIP1R, HLA-E, HMGA2, HOXA13, ID1, IER2, IGFBP5, IGFBP7, IGSF9, IL17RD, IRF2BPL, ITGA7, ITGB3, ITGB4, ITGB6, ITGB8, ITM2B, ITM2C, JAG1, JUNB, JUP, KANK2,
KIAA1217, KLHDC7A, KLHL14, KLHL24, KRT7, LAMB1, LAMB3, LAMC1, LAMC2, LGALS1, LGR5, LIF, LIMCH1, LRATD2, LRIG3, LRP1, LRP10, LRP5, LTBP3, MALL, MALT1, MAP2, MAP3K14, MDK, MEOX1,
MFAP2, MFGE8, MICAL1, MMP14, MRC2, MROH1, MSRB3, MXRA5, MYO10, MYO15B, MYO9B, MYOF, NAGK, NAV2, NDRG4, NFIX, NIBAN2, NKX3-2, NOTCH3, NOXA1, NPFFR1, NRARP, NREP, NRG1, NTNG1,
NWD1, NYNRIN, OCIAD2, PALLD, PAM, PAX8, PBX1, PBXIP1, PCDH1, PHC1, PHLDB1, PLEKHG2, PLK2, PLXNB1, PLXNB2, PMEPA1, PPFIBP2, PPL, PPP1R14C, PROM1, PROM2, PRSS23, PRSS8, PSD4, PTPRJ,
PTPRU, RAB11FIP4, RAP1GAP, RAPGEF3, RASAL1, RASL11B, RBBP8NL, RGL3, RNF144B, S100A10, S100A11, S100A6, SAMD14, SAT1, SATB1, SCARA3, SCX, SEMA3C, SEMA4B, SEMA6A, SFT2D2, SHISA3, SIGLEC15, SKIL, SLC14A1,
SLC27A1, SLC29A1, SLC40A1, SLC4A8, SMAD6, SMIM14, SMR3B, SOX4, SOX9, SPPL2B, SPRY1, SPRY2, SPRY4, ST6GALNAC2, STMN1, SULT1C2, SYNM, TBC1D8, TEAD2, TGFBI, THSD7A, TIMP2, TINAGL1, TLE5, TMC6,
TMEM59L, TMSB10, TMSB4X, TNC, TNFAIP2, TNFRSF12A, TNFRSF19, TNRC18, TNS2, TP53INP1, TRIB2, TRIM2, TRIM38, TSPAN1, TSPAN2, TUBA1A, TWIST1, VASH2, VCL, VIPR1, WNT7A, ZFP36L1, ZNF117, ZNF608, ZNF84
